# RUNX1 KD HUMAN GSE29639 CREEDSID GENE 1288 DOWN

Organism: Homo sapiens
Source: ChEA3 benchmark signatures
Content: genes that go down after a single transcription factor is knocked out, knocked down or overexpressed (GEO study)

Genes (317):
AASS, ABCG1, ABLIM1, ACKR3, ADGRA2, ADGRA3, ADGRD1, AGAP4, AHCY, AKR1C3, ALDH2, ALKAL2, AMDHD1, ANKRD6, ANO1, APOBEC3B, ARHGAP12, ARHGEF4, ARK2C, ARPP21, ARX, ASPHD2, ASS1, ATP1B1, B4GALT6,
BCAS1, BEST3, BMP2, BMP2K, BSPRY, BTBD3, C10orf143, C1QTNF4, CALN1, CAP2, CAV1, CAVIN4, CCDC74B, CCNYL1, CDC42EP5, CELF5, CEP83, CHAC1, CHMP2B, CKM, CMPK2, CMTM2, CNN2, COL5A1, CPAMD8,
CPOX, CREBL2, CTSL, CTSLP8, CXCL3, CYTL1, DAB1, DACT1, DCHS1, DENND1B, DFFB, DOP1B, DPY19L2P2, DRD5, DSTN, DUXAP10, EBF4, ECI2, ELFN1, ENDOD1, ENTREP2, EP300-AS1, EPDR1, ERRFI1, FAM107B,
FAM169A, FAM171A1, FAM221A, FAM3C, FAM89A, FBLN5, FBN2, FCMR, FGFBP2, FOXF1, FRMD4B, FRMD6, FRZB, FSD1L, FTX, GAB1, GABRA4, GABRB1, GADL1, GBA3, GIMAP4, GIMAP6, GLCE, GOLGA6L5P, GPR137C,
GPR17, GRAMD1B, GRAP, GRB10, GREB1, H2AC19, H2BC12, H2BC12L, H2BC21, H2BC5, H2BC9, H3C7, HBS1L, HOMER3, HPGD, HS3ST4, ID3, IDH1, IFT70B, IGF2BP2, IGFBP2, IGFBP4, IGFBP7, IGLC1, IMPA2,
INSC, ITPR1-DT, KAT2B, KCNE3, KCNMB4, KIAA0232, KIAA1549, KIF21B, KIT, KLC3, KLHL13, KLHL24, L3MBTL4, LCK, LDAF1, LDB2, LGALSL, LHX2, LINC00865, LMO2, LMTK1, LNPK, LRRC20, LRRC4, LRRC70,
LTBP1, MAGT1, MBOAT1, MDGA2, MDM2, MID1, MIMS1, MLC1, MMP15, MRPS28, MTCL1, MYO10, MYOCD, MYRIP, NAV2-IT1, NCF2, NDFIP1, NECAB3, NEURL1B, NFKBIZ, NGFR, NIBAN1, NIPSNAP3B, NKX2-3, NMT2,
NOG, NPCDR1, NRTN, NT5E, NTNG2, OPN3, OR7E14P, ORAI2, P2RX5, PAN3-AS1, PCAT18, PCAT6, PCDHB10, PCDHB14, PCDHGA4, PCP4, PDE4B, PDP2, PECAM1, PFKL, PFN2, PHYHD1, PIK3C3, PITPNC1, PJVK,
PLGLA, PODXL, POU4F1, PRAC1, PREX1, PRKAR2B, PROM1, PRR7, PSAT1, PTGDR, PTPN13, PTPN7, PTPRK, PYGL, RAB1A, RAB9B, RALGPS2, RASA4, RASSF10, RASSF4, RETREG1, RGL1, RGPD1, RHOBTB1, RHOBTB3,
RIPOR2, RMST, RNF150, RNF182, RNF24, RPE, RPEL1, RPL23AP32, RRM2B, RTN4R, SAMSN1, SCAI, SCARNA17, SDHAP3, SEMA6A, SENP7, SERINC5, SERPINE2, SERPING1, SERPINI1, SESN2, SGIP1, SGMS1, SIDT1, SLC16A14,
SLC36A4, SLC38A1, SLC4A11, SLC51A, SLC8A1-AS1, SMIM24, SMIM3, SNHG14, SNORD116@, SNX16, SOAT1, SORBS2, SORD, SOX11, SPA17, ST3GAL6, ST6GALNAC3, STON1, SUPT3H, SYNC, SYNE3, SYTL1, TACC2, TAGLN3, TANC2,
TAS2R14, TBC1D8B, TENM4, TM7SF3, TMEFF1, TMEM169, TMEM170B, TMEM71, TNFSF10, TNFSF4, TRANK1, TRAT1, TRIM16, TRIM6, TRNP1, TSPAN7, TSPO, TUBB4A, TXLNB, UMODL1, UNC5CL, USP43, USP51, USP53, VASH2,
VRK2, WDR47, XKR4, ZCCHC18, ZFP90, ZIC2, ZNF268, ZNF286B, ZNF432, ZNF652, ZNF692, ZNF706, ZNF768, ZNF788P, ZNF823, ZNF84, ZNRF3
